# NEU2

Organism: Homo sapiens
Source: Harmonizome dataset LINCS L1000 CMAP CRISPR Knockout Consensus Signatures
Set type: gene perturbation
Association: gene-gene associations by differential expression of gene A following perturbation of gene B
Measurement: gene expression by L1000 assay

Increased expression (250):
RTN2, NAV2, CCN2, CXCL14, PROM1, UBE2J1, LGALS3BP, TNS3, CXCL12, PEG10, XIC, CD320, NFIB, SMAD3, KAZN, MT1E, ID1, H1-10, FABP1, DDX42, LIMCH1, CASP10, COL9A3, TARBP1, HNRNPD,
BST2, OXA1L, POU2AF1, HNRNPM, RNPS1, DMD, CRYAB, TM4SF1, H2AZ2, PSMB8, RCBTB2, PDGFRA, MT1G, OLFML2A, PXDN, SHMT1, HOOK2, SFRP1, SLC25A13, EFHD1, ATP9A, ID3, ABLIM1, FBP1, MT1HL1,
PTCH1, TACC1, ACTA1, SYNE2, BAMBI, RGS4, CDH2, MT1H, PLK1, TCF4, CIT, U2AF1, GNAS, EPAS1, MGLL, HLA-B, EPRS1, PDCD4, SCAND1, ENO3, NFATC3, SPRED2, IFI44L, RBPMS, ATF5,
UBR7, WEE1, LIG1, ACTN4, PTPRN2, AMOTL2, TUBA4A, BHLHE41, F3, KIF11, FGFR1, PARN, SLF2, SYNJ2, TMEM243, PCYOX1, PPARGC1A, DNAJB6, PTBP1, AKAP1, ATP10B, LMNB2, EIF6, ARMCX2, SRM,
ACAT1, LRIG1, SHCBP1, PNMA8A, TNNC2, ANK3, LRP4, AZU1, SLC4A4, AKR1B1, SCRIB, STEAP3, SCD, ACTB, EEIG1, MT2A, ASF1B, AZGP1, IFIT1, THBS1, LOXL2, IFITM2, COG7, LGR4, TFDP1,
GPRC5B, MZB1, FOSB, HNRNPU, PER3, PKD1P1, ADD3, NR5A1, PLPBP, NAP1L4, PRKCA, SFPQ, FUS, TNNI2, HMGB1, ADCY9, CYBA, KIF14, TPD52, ABHD2, CASD1, PFAS, UCHL1, P3H2, ETS2,
VLDLR, HEATR1, OAZ1, SRSF1, LOC283683, RNH1, FBXO21, XPO7, CREB3L2, PCSK1N, ZMIZ1, SCNN1B, NONO, UBE2G2, CHKB, PTP4A2, MYBL2, FOLR1, RYR1, SGCE, PEBP1, CHEK1, DHFR, SORBS3, MEF2C,
MYL11, RPN2, EIF2S3, PRUNE2, CDKN1C, HEY1, IMPDH2, ALDH18A1, TUBB2B, NCAPG2, NPIPA1, ETFB, EIF4H, OLFM1, THBS4, SIK1, NES, RRM1, IFITM3, CDV3, TCP1, IFITM1, SWAP70, STARD7, MX1,
PLIN3, TFAP2C, SPAG16, ANP32A, USP11, MLH1, TULP4, CAPN3, CDCA4, CRLF1, BRINP1, CDC25B, TSPYL4, SOX10, TMEM131L, POPDC3, CCDC47, ACVR1B, CPNE1, GPD1L, RHOBTB3, DLD, POLR2E, SET, SNRNP70,
GOLGA2, LGALS13, FHL1, SCN3B, LMO3, NPTX2, SERPINA7, CD79B, SGK1, SDC1, GALNT6, AXL, ALDH4A1, ABAT, KLHL41, RAI14, PLEKHJ1, CIRBP, MCCC2, SH2B2, SRSF6, FOS, ABCC1, BCLAF1, DUOX2

Decreased expression (249):
S100A8, HOPX, SERPINA1, S100A9, KRT19, MICAL2, STEAP1, GALNT3, TMEM176B, F13A1, CSTA, DSP, RAMP1, RPS4Y1, STK10, S100P, PRF1, SAMSN1, RNASE6, CPA3, VCAM1, TIMM9, ITGAM, CAMK2N1, ALAS2,
CD163, CD8A, IL1RN, MNDA, CYB5A, TM4SF4, CTSH, MS4A6A, PSMF1, RNASE1, QPCT, REXO2, CXCL10, NPL, AREG, PERP, XCL1, PEA15, F5, DYNLT1, MAGEA3, CXCL8, SNAI2, VSIG4, AQP9,
VAMP5, GUCY1A1, LEF1, GZMB, APOBEC3G, FGG, MGST3, EGFL6, TMEM176A, PLEK, S100A14, FXYD3, SLC12A7, CD2, FCER1G, STX8, TGM2, TYROBP, MS4A4A, TCN1, CHI3L1, BLVRB, AHSP, PCCB, RAB38,
GUK1, CD99, CD14, FBXL5, FGB, EIF1AY, GNLY, CCL4, ADCY7, CD300A, GZMH, CCL20, CD69, CNIH1, CLEC4A, CASP8, H2AC6, CLEC7A, CDH1, AGR2, FPR1, SAT1, PSMD10, AGT, BCL2A1,
CD46, CD58, EPB42, SDHC, SPON2, BPGM, SLC4A1, LCN2, HMGCS2, TBC1D31, CXCL11, RAPSN, GRB7, GZMA, MYL12A, LTF, CETN2, S100A12, TSPAN13, HCRT, MSMO1, CST7, USP15, FTH1, CCNB1,
ANKRA2, AADAC, CD200, CRTAM, FCER1A, SLC38A2, FGR, APOC1, C1QB, ATOX1, APOLD1, CYFIP1, NAMPT, GTF2B, FGL2, IGFBP4, CLDND1, IGFBP2, NKG7, TGFBI, PIK3CA, PFDN5, CYP1B1, MREG, NEK7,
CYBB, C1orf54, CCR7, CSRP3, MYL12B, E2F2, NSFL1C, RESF1, TFF3, SERPINB2, SLC7A7, CCL19, PLP2, GPR137B, KLRK1, PPA2, AHR, MMP9, H2BC12, G0S2, FCGR3B, SAR1B, HLA-DMB, TRAPPC2L, NELFE,
CXCL13, LCK, PLGRKT, FGA, CD48, CENPU, GSDMB, JAK2, TMEM158, C5AR1, SIAH2, C1QA, SLC6A8, RAP1A, CTSK, CLIC3, EIF4E2, RIT1, TAX1BP3, EPCAM, MAGEA12, IFT20, PDCD6, IL2RB, GCH1,
FIS1, LYZ, GM2A, SGCB, CHI3L2, CPOX, GBA1LP, RGS10, ADIPOR1, MYO1F, NCF2, HSD11B1, BNIP3L, SERPINF1, HBD, PLCB1, FKBP4, HIGD1A, CCL5, SCD5, VWF, MOSPD1, IL10RA, ENTPD1, MARCHF1,
MAGEA4, PLA2G4A, CA2, KLRD1, TFRC, KDM5D, PHLDA2, RSL24D1, SRD5A1, ORC4, CLEC10A, GPR183, GALNT11, BUD31, CTNNAL1, CCL18, MMP19, MED28, RHOC, SELL, PDCD10, TWF1, FCN1, ME1

Link: https://ncbi.nlm.nih.gov/gene/4759
